Set: AE-38-LX10_10uM
Species: Homo sapiens
Database: Harmonizome dataset NIBR DRUG-seq U2OS MoA Box Gene Expression Profiles
Description: Dose=10uM, 3-{[(1r,2s)-2-Aminocyclohexyl]amino}-5-(1h-Indol-7-Ylamino)-1,2,4-Triazine-6-Carboxamide, Syk tyrosine kinase inhibitor;selective SYK inhibitor targeting SYK (Novartis, 72202597)
Link: https://pubchem.ncbi.nlm.nih.gov/compound/72202597
Set type: drug perturbation
Association: gene-drug perturbation associations by differential expression of gene following drug perturbation
Measurement: gene expression by RNA-seq

Increased expression (165):
ATP6V0B BEX2 KISS1 SQSTM1 TIMP1 NPC2 SAA2 HMGA1 MT2A MMP9 CD63 ITM2C TGM2 CTSB ID3 CD59 ARPC1B NNMT ITGB5 SAA2-SAA4 SPHK1 FAU LTB GSTO1 LAMTOR4
MFSD2B AMDHD2 IL4I1 AKR1A1 AVPI1 GUK1 MS4A15 ITPA RNASEK SSR3 OCIAD2 RPLP2 UBC SCG5 PSMG3 ETV4 FDPS RPL19 GRINA UBA52 FKBP1A PLPP2 HRNR SYTL3 RPL35
LAMA1 IL32 TMSB10 PPP1R15A CHST13 KIFC3 TNIP1 INSL4 HDAC5 LRRC8A RPS5 TSPAN4 MYL2 TMEM208 GRN AIG1 HS1BP3 SSR4 TNFRSF12A TMEM205 FBXL15 DNPH1 MRPL41 A2M ATP6V0E1
MYL12B TM4SF1 VSTM1 MVP C12orf57 LINC02762 SCG2 ZNF114 NUPR1 ABHD14A-ACY1 RPL36 MFSD12 RPL23 RPS21 TSTD1 MYL12A PTX3 RPS15 DDX41 ZNHIT1 PCYT2 RANGAP1 DPM3 RPS19BP1 C3
RPL18A VGLL4 IL18 RPL31 IER3 CSF2 SLC25A37 SH3D19 IRAK1 NME1-NME2 RPL13A GLRX NME1 GET3 SCAMP3 IGFBP7 WWC1 GPR176 CCL2 MFGE8 CUTA COPRS AUP1 FOSL1 ATP5MC1
GBP5 SUN3 RPL18 SNRPD2 SOD2 ZNF593 RPL38 POLD2 RPS24 DNMBP NFKBIE RPS29 RPS9 BAX TOLLIP COX14 TRAF1 EGFL7 WDR45 POLR2L MRNIP PFDN5 GMFG MRPL52 CYSTM1
SNX8 RACK1 PTGES3L-AARSD1 SMIM29 COX6B1 MAFF RPL28 LSM2 SCD RPL32 RPS17 DHCR7 GPNMB CTSA PPP6R1

Decreased expression (128):
- TMSB4X (thymosin beta 4 X-linked)
- TPM1 (tropomyosin 1)
- S100A10 (S100 calcium binding protein A10)
- EDN2 (endothelin 2)
- KRT75 (keratin 75)
- COL1A1 (collagen type I alpha 1 chain)
- MARCKSL1 (MARCKS like 1)
- KRT17 (keratin 17)
- KRT80 (keratin 80)
- CLU (clusterin)
- CPA4 (carboxypeptidase A4)
- GPC1 (glypican 1)
- MAGED1 (MAGE family member D1)
- MDK (midkine)
- FOXS1 (forkhead box S1)
- TUBB2A (tubulin beta 2A class IIa)
- PDLIM1 (PDZ and LIM domain 1)
- FSCN1 (fascin actin-bundling protein 1)
- SERPINE1 (serpin family E member 1)
- HSPB1 (heat shock protein family B (small) member 1)
- HRCT1 (histidine rich carboxyl terminus 1)
- DHRS2 (dehydrogenase/reductase 2)
- PFDN1 (prefoldin subunit 1)
- FSTL1 (follistatin like 1)
- UBE2C (ubiquitin conjugating enzyme E2 C)
- TAGLN (transgelin)
- S100A2 (S100 calcium binding protein A2)
- TIMP3 (TIMP metallopeptidase inhibitor 3)
- RRM2 (ribonucleotide reductase regulatory subunit M2)
- SEMA3B (semaphorin 3B)
- RNF187 (ring finger protein 187)
- ACKR3 (atypical chemokine receptor 3)
- GNB1 (G protein subunit beta 1)
- NF2 (NF2, moesin-ezrin-radixin like (MERLIN) tumor suppressor)
- SERPINH1 (serpin family H member 1)
- GLS2 (glutaminase 2)
- SPARC (secreted protein acidic and cysteine rich)
- NPPB (natriuretic peptide B)
- FLOT1 (flotillin 1)
- CRABP2 (cellular retinoic acid binding protein 2)
- AKIP1 (A-kinase interacting protein 1)
- CALB2 (calbindin 2)
- TK1 (thymidine kinase 1)
- STMN1 (stathmin 1)
- LOXL1 (lysyl oxidase like 1)
- MAB21L4 (mab-21 like 4)
- FHL2 (four and a half LIM domains 2)
- PDLIM7 (PDZ and LIM domain 7)
- CNN1 (calponin 1)
- TAGLN2 (transgelin 2)
- ANXA2 (annexin A2)
- GLIPR2 (GLI pathogenesis related 2)
- TNNT1 (troponin T1, slow skeletal type)
- FOSL2 (FOS like 2, AP-1 transcription factor subunit)
- P4HA2 (prolyl 4-hydroxylase subunit alpha 2)
- ADGRG1 (adhesion G protein-coupled receptor G1)
- TPI1 (triosephosphate isomerase 1)
- MMP23B (matrix metallopeptidase 23B)
- NONO (non-POU domain containing octamer binding)
- CNN3 (calponin 3)
- GP6 (glycoprotein VI platelet)
- CBX1 (chromobox 1)
- MTHFD2 (methylenetetrahydrofolate dehydrogenase (NADP+ dependent) 2, methenyltetrahydrofolate cyclohydrolase)
- TMEM43 (transmembrane protein 43)
- LMCD1 (LIM and cysteine rich domains 1)
- REXO2 (RNA exonuclease 2)
- CLDN4 (claudin 4)
- GSN (gelsolin)
- EVL (Enah/Vasp-like)
- GSTM4 (glutathione S-transferase mu 4)
- FKBP4 (FKBP prolyl isomerase 4)
- UBAC1 (UBA domain containing 1)
- HCFC1R1 (host cell factor C1 regulator 1)
- LAMA5 (laminin subunit alpha 5)
- SLC12A7 (solute carrier family 12 member 7)
- RBM3 (RNA binding motif protein 3)
- ARF1 (ARF GTPase 1)
- SAE1 (SUMO1 activating enzyme subunit 1)
- DDAH2 (DDAH family member 2, ADMA-independent)
- LDLRAD4 (low density lipoprotein receptor class A domain containing 4)
- TUFT1 (tuftelin 1)
- LMNA (lamin A/C)
- C9orf78 (chromosome 9 open reading frame 78)
- WNT11 (Wnt family member 11)
- SLC25A21 (solute carrier family 25 member 21)
- DHODH (dihydroorotate dehydrogenase (quinone))
- EEF2 (eukaryotic translation elongation factor 2)
- MYL9 (myosin light chain 9)
- PARD6G (par-6 family cell polarity regulator gamma)
- UBL4A (ubiquitin like 4A)
- CTXN1 (cortexin 1)
- UCP2 (uncoupling protein 2)
- TP53I11 (tumor protein p53 inducible protein 11)
- TCF7L1 (transcription factor 7 like 1)
- PLSCR3 (phospholipid scramblase 3)
- FGF21 (fibroblast growth factor 21)
- CAVIN1 (caveolae associated protein 1)
- ERH (ERH mRNA splicing and mitosis factor)
- L1CAM (L1 cell adhesion molecule)
- RTL8C (retrotransposon Gag like 8C)
- APLP1 (amyloid beta precursor like protein 1)
- PHLDA1 (pleckstrin homology like domain family A member 1)
- RAB7B (RAB7B, member RAS oncogene family)
- TMEM184A (transmembrane protein 184A)
- HR (HR lysine demethylase and nuclear receptor corepressor)
- GPT2 (glutamic--pyruvic transaminase 2)
- SNRPN (small nuclear ribonucleoprotein polypeptide N)
- LONP1 (lon peptidase 1, mitochondrial)
- SNAPC1 (small nuclear RNA activating complex polypeptide 1)
- KRT8 (keratin 8)
- RAP1GAP2 (RAP1 GTPase activating protein 2)
- FKBP9 (FKBP prolyl isomerase 9)
- ARC (activity regulated cytoskeleton associated protein)
- TUBB2B (tubulin beta 2B class IIb)
- RHOB (ras homolog family member B)
- DNAJC1 (DnaJ heat shock protein family (Hsp40) member C1)
- SELENOW (selenoprotein W)
- CKAP5 (cytoskeleton associated protein 5)
- KRT81 (keratin 81)
- MICAL2 (microtubule associated monooxygenase, calponin and LIM domain containing 2)
- SOCS1 (suppressor of cytokine signaling 1)
- MBD4 (methyl-CpG binding domain 4, DNA glycosylase)
- CENPH (centromere protein H)
- EIF3B (eukaryotic translation initiation factor 3 subunit B)
- BMP4 (bone morphogenetic protein 4)
- SVBP (small vasohibin binding protein)
- PCBP4 (poly(rC) binding protein 4)
- ALOX5 (arachidonate 5-lipoxygenase)
